# Cbfb Truncation of gene product mouse GSE21155 sample 2949

Organism: Mus musculus
Source: Enrichr library Gene Perturbations from GEO
Set type: genes differentially expressed after knockdown, knockout, mutation or overexpression of the named gene
Resource: http://www.ncbi.nlm.nih.gov/geo/

Up-regulated or higher (444):
Ifitm3, Ppm1m, Ccr1, Fcnb, Prtn3, Crispld2, Plbd1, Tnfrsf13b, Ifitm1, Shtn1, Clec4a3, Rps4l, Gatm, Igfbp4, Allc, Fgr, Pmaip1, Xlr3b, Zfp982, Arxes2, Gnaq, Pnp2, Cxcr4, Ceacam1, Itga9,
Gstm5, Camp, Fmnl3, Wfdc21, Adam8, Ggta1, Akr1c12, Anxa3, Atp8b4, Rab29, Mlf1, Zfp521, Rasgrp2, Btg1, Cbr3, LOC100038947, Gpr65, Laptm4b, Gfi1, Gpx3, Fcna, AB124611, Rhou, Ifngr1, Fkbp9,
Ifi30, Mpeg1, Frmd4b, Pilra, 9030425L15Rik, Pigp, Msrb1, Homer2, Csrp2, Dnajc12, Selplg, Ms4a3, Elane, Tmem176b, Chchd6, Adgre4, Ifi205, Mtus1, Rab32, Treml4, Klf4, Phgdh, Rnase4, Ttc8, Enpep,
Trip6, Dse, Mndal, Abcd2, Nfil3, Hoxa9, Ffar2, Clec7a, Ctsg, S100a8, Ociad2, Wls, Adgrg3, Smad7, Olr1, B430316J06Rik, Pglyrp1, 1810010H24Rik, Btla, LOC553096, Smyd2, Cry1, Diaph2, G0s2, Klk8,
Acot1, S100a9, Psap, Ctla2b, Igkv15-103, Ms4a6b, Mapk13, Aldh3b1, C1qb, Lrrc58, Adamdec1, Dgat2, Ago4, Vcam1, Csf3r, Cd79b, Lyz1, Cd68, Olfm4, Tox3, Sell, Otoa, Slc25a4, Phyh, Gja1,
BC028528, Aif1, Ighg2b, Gm6756, Sorl1, Nnt, Ly6c1, Csf1r, Abca13, Pou2af1, Fcer1g, Ear12, Irf8, Slc7a7, Cd2ap, 5830407E08Rik, Myo1f, Tlr1, Lrrk2, Apobr, Hexa, Hsd11b1, Dusp2, H2-Oa, Tgfbi,
Trps1, Gadd45a, Fpr2, F5, BC100530, Limd2, Tyrobp, Slc25a13, Igsf6, Mef2c, Basp1, Gm8096, AI506816, Hpse, Trim30a, Ltf, Ppic, Pparg, Mpo, Gm15527, Hck, Ugt1a10, Anxa1, Macroh2a1, Lcn2,
Stfa3, Plekho1, Cap1, Myo7a, Ighm, Ighg3, Lst1, Gpr84, Kctd12, Tceal8, Igkv12-46, BC018473, Ltb4r1, Ms4a6c, Zfp979, Cyp4v3, Pxylp1, Grn, Pira2, Prom1, Pirb, Slc7a6, C1qa, Retreg1, Esyt3,
Ifi209, Sort1, Mgst2, Cybb, Trf, Plaat3, Ifitm2, 4833414E09Rik, Hk3, Gphn, As3mt, Mmp8, Bach2, Cd86, Prkd3, Eif4e3, Ear2, Fgd2, BC035044, Bmx, Bhlhb9, Casp4, Aqp8, 5930427L02Rik, Tek,
Hspb1, Tlr13, Ctsh, Ms4a4c, Tes, Mmp9, Itgam, Wdfy2, Pira1, Slc38a1, Igkv6-25, Nrp1, Mdga1, Sgk1, Gpr160, Ethe1, GM3601, Ly6a, Tmem51, Il18, Tgm2, AW112010, Marcksl1, Lrg1, Akr1c13,
Pram1, P2ry6, Gng12, Adss1, Chi3l1, Serpine2, Cyp4f16, Lyz2, Hpcal1, Gda, Ccnd1, Pla2g4a, Cbx6, Atp11a, Cxcl12, Tnfrsf1a, Tmem98, Arl6, Cd9, LOC433053, Ear3, Ifi211, Msrb2, Fcgrt, Pld4,
Mrc1, Ephx4, Cd177, Tfpi, Spic, Maob, Ighg, Hpgd, Klrd1, Ptpn13, Mrgpra2a, Stk10, Scamp1, Oxct1, Hacd4, Scpep1, Sgms2, Slc15a3, Nt5dc2, Svip, Cd34, Cibar1, Wtip, Tifab, S100a11,
Dmxl2, Gvin1, Ctla2a, Trem3, Ada, Cd1d1, Traf3ip3, Fli1, Ctbp2, Clec4n, Tfec, Itih5, Clec4a2, Adgrl4, Ccl24, Plac8, Mzb1, Tjp2, Ifi203, Xlr4c, Pla2g7, Prdx5, Rassf4, Aldh1b1, Mcpt8,
Dnase2b, F10, Blnk, B4galt6, Bmp2, Lsp1, Elovl2, Fam43a, Selenop, Pbx1, Gbe1, Ptgr1, Olfm1, Ncf4, Jchain, Plcg2, Xdh, Milr1, Casp1, Igf1, Trim32, Igf2bp3, Svil, Ms4a6d, Igha,
Chdh, Filip1l, Cxcr2, Gadd45b, Appl2, Cd300lb, Elovl6, Hp, Bex6, Capn2, Clec5a, Marcks, Lmo4, Rnpep, Ccr2, Septin5, Antxr2, Parp8, Tmsb10, Ly86, C1qc, Adgre1, Mcemp1, Man1a, Nucb2,
Gpr35, Tm6sf1, Arhgap15, Fpr1, Tmem126a, Parvg, Spp1, Pcbd2, Pdia5, Igkv6-20, Nedd9, Glrx, Slc30a4, F13a1, Ptgs1, Slpi, Cd52, Ebi3, Padi4, Dram1, Rgcc, Galnt2, Tpm4, Vsir, Lipo1,
Als2cl, Vav3, Stap1, Hacd1, Ggh, Sting1, Ighg1, C3, Spink2, Chm, Ifi202b, Rxrg, Fndc3b, Pnp, Zfp422, Ncf1, Serpinb1a, Igkv6-14, Phkb, Raet1a, Fabp5, Itgal, Tmem35a, Cdh1, Ckap4,
Emb, Ifitm6, Tiam1, Arhgap5, Plin3, Tlr8, Hopx, Akap11, Cpa3, Cfp, Lgals1, Jdp2, Serinc5, Ngp, Dnah7b, Trim30d, Chst12, Chn2, Prkcb

Down-regulated or lower (156):
Sema4d, Zdhhc14, Vmn2r84, Spint2, Alb, Pla2g4c, Map3k6, Syde2, Cd24a, Tspan33, Clnk, Gdf3, Tjp1, Zfp963, Lpin1, Tespa1, Oas1c, Nqo1, Cma1, C1qtnf12, LHFP, S100a14, Gkn3, Crip2, Ptgir,
3930401B19Rik, Isg15, Clcn2, Gata3, Fgf15, Dtx4, Marchf8, Ddah1, Il1bos, Actr3b, Cdkn2b, Ica1, Rnf128, Spry1, Perp, Aim2, Ifi27l2a, Ripk4, 5730409L17Rik, Hgfac, Coxfa4l2, B430007K19RIK, Enah, Lgals7, Clca2,
Gt(ROSA)26Sor, Hs6st1, Plek2, BC016579, Aqp9, Gzmb, Gcg, Oas3, Slc6a13, Ndrg2, LOC100505208, H2ac19, Slc6a20a, Grb7, Gkap1, Frmd4a, Nmnat2, Tmcc2, C78115, LOC100504423, Dapk2, Muc13, Myh10, Lypd6b, Trim10,
Nipa1, Atp2b4, Shcbp1l, Oasl1, Unc5cl, 1700086O06Rik, Nrip3, Lgals3bp, 2310058N22Rik, Gramd4, Katnal1, Sphk1, Pax6, Fcer1a, 1600020E01Rik, Pla2g12a, Gm14326, Htr5b, Phldb1, Hpx, Tfcp2, Pmp22, Cdcp1, Mir1931, Dmrt2,
Lpin2, 9330151L19Rik, Atp4a, Mllt3, Cda, E430024C06RIK, 1200016E24RIK, Ptpn9, Zfpm1, Cited1, Ca7, Cldn13, Ndst2, Hoxc4, Sbspon, Pde6h, Creb3l1, Nefh, Atp1b2, Snhg4, Rgs12, Saxo5, Reep6, Sapcd1, Pcyt1a,
Nck2, Mt2, Rgs10, Zfp930, Tmem184a, 1700100M05Rik, E330020D12Rik, Usp18, Oas2, A930035D04Rik, S100a16, 5430414B19Rik, Fbxw5, Padi3, 1200015M12Rik, Mreg, Arl2bp, Rab11fip5, Spta1, Gdpd3, Erv3, Irag1, Tmem14a, Camsap3, 1700096K18Rik,
Stard8, Pip5k1b, Pde3b, Lilrb4a, Eid2, Dancr

Study: GSE21155
